Organism: Homo sapiens
Source: Harmonizome dataset CMAP Signatures of Differentially Expressed Genes for Small Molecules
Set type: small molecule perturbation
Association: gene-small molecule associations by differential expression of gene following small molecule perturbation
Measurement: gene expression by microarray

Increased expression (100):
BMP2K, PDLIM7, PRKACA, DCAF17, ASTN2, WDR55, CAVIN1, PGPEP1, SCAMP4, PSD4, KCNF1, PIP5K1C, ICA1, MMP15, SEMA4A, VPS39, RCAN1, EHMT1, TUBGCP4, APP, PCNX1, GLRX3, BCL7A, RASAL2, PLSCR3,
MST1, FCER1A, SNAPC2, PPP1R2C, DLC1, ALS2CL, SIX3, CPNE7, KATNB1, POFUT1, SP1, PTGS1, CASP3, SLC12A8, KCNN4, WDR62, ARHGAP33, IL4R, NUP214, IDI2-AS1, SPPL2B, AKAP8L, VIPR1, MAPK8IP3, TMEM222,
AMT, ADCY6, MDM2, VIPR2, USP48, CEP162, MAP2K2, CNNM1, KDM4C, HMOX1, CYP1A1, PRR5, CTAGE9, LPIN2, SOX12, ASPSCR1, NADK, GNG7, AIF1, INHBA, RNF19B, NEURL1, AKR1C3, GSTA3, CLN5,
COL4A1, SYBU, PPT2, SF3A1, SRCAP, FGFR3, MAFB, NUMA1, TRIP10, GPC4, ZNF282, FGF2, KLF6, PTPN21, MAP3K20, ATP8B2, PLXNA1, EFNA3, PDK2, FSCN3, ENPEP, RIN2, SUGP1, FBXO38, PPP5C

Decreased expression (97):
- ABCF3 (ATP binding cassette subfamily F member 3)
- ABHD18 (abhydrolase domain containing 18)
- ALAS1 (5'-aminolevulinate synthase 1)
- ARHGEF5 (Rho guanine nucleotide exchange factor 5)
- ARID3B (AT-rich interaction domain 3B)
- BBC3 (BCL2 binding component 3)
- BCL11B (BCL11 transcription factor B)
- BICRA (BRD4 interacting chromatin remodeling complex associated protein)
- BIK (BCL2 interacting killer)
- C1orf35 (chromosome 1 open reading frame 35)
- CA11 (carbonic anhydrase 11 (inactive))
- CALCOCO1 (calcium binding and coiled-coil domain 1)
- CAPN15 (calpain 15)
- CBX4 (chromobox 4)
- CDADC1 (cytidine and dCMP deaminase domain containing 1)
- CHST11 (carbohydrate sulfotransferase 11)
- CPPED1 (calcineurin like phosphoesterase domain containing 1)
- ENTPD5 (ectonucleoside triphosphate diphosphohydrolase 5)
- EPB41L5 (erythrocyte membrane protein band 4.1 like 5)
- F3 (coagulation factor III, tissue factor)
- FAM131A (family with sequence similarity 131 member A)
- FAM53B (family with sequence similarity 53 member B)
- FKBP10 (FKBP prolyl isomerase 10)
- FKBP14 (FKBP prolyl isomerase 14)
- FLT4 (fms related receptor tyrosine kinase 4)
- FOXRED2 (FAD dependent oxidoreductase domain containing 2)
- GALT (galactose-1-phosphate uridylyltransferase)
- GINS4 (GINS complex subunit 4)
- GNG4 (G protein subunit gamma 4)
- GRAMD4 (GRAM domain containing 4)
- GRB7 (growth factor receptor bound protein 7)
- GSTM2 (glutathione S-transferase mu 2)
- GTF2I (general transcription factor IIi)
- H2AC18 (H2A clustered histone 18)
- HIRA (histone cell cycle regulator)
- KCNK15 (potassium two pore domain channel subfamily K member 15)
- KCNMB3 (potassium calcium-activated channel subfamily M regulatory beta subunit 3)
- KIAA0894
- KIFC1 (kinesin family member C1)
- LRRC20 (leucine rich repeat containing 20)
- LYPLA2P1 (LYPLA2 pseudogene 1)
- MCC (MCC regulator of Wnt signaling pathway)
- MED15 (mediator complex subunit 15)
- MOCS3 (molybdenum cofactor synthesis 3)
- MUL1 (mitochondrial E3 ubiquitin protein ligase 1)
- NDRG1 (N-myc downstream regulated 1)
- NDRG4 (NDRG family member 4)
- NMRK1 (nicotinamide riboside kinase 1)
- NUDT13 (nudix hydrolase 13)
- OR7E47P (olfactory receptor family 7 subfamily E member 47 pseudogene)
- PACS1 (phosphofurin acidic cluster sorting protein 1)
- PADI1 (peptidyl arginine deiminase 1)
- PAIP2B (poly(A) binding protein interacting protein 2B)
- PAQR3 (progestin and adipoQ receptor family member 3)
- PARP12 (poly(ADP-ribose) polymerase family member 12)
- PCSK7 (proprotein convertase subtilisin/kexin type 7)
- PDE12 (phosphodiesterase 12)
- PDIA3 (protein disulfide isomerase family A member 3)
- PDK1 (pyruvate dehydrogenase kinase 1)
- PGGT1B (protein geranylgeranyltransferase type I subunit beta)
- PIM2 (Pim-2 proto-oncogene, serine/threonine kinase)
- PLD3 (phospholipase D family member 3)
- PMCH (pro-melanin concentrating hormone)
- POMT2 (protein O-mannosyltransferase 2)
- PPP1R3C (protein phosphatase 1 regulatory subunit 3C)
- PRRG4 (proline rich and Gla domain 4)
- RAB3IL1 (RAB3A interacting protein like 1)
- RGS19 (regulator of G protein signaling 19)
- RNF39 (ring finger protein 39)
- ROBO1 (roundabout guidance receptor 1)
- RPL13P5 (ribosomal protein L13 pseudogene 5)
- RPL23AP7 (ribosomal protein L23a pseudogene 7)
- RSPH14 (radial spoke head 14 homolog)
- SDF2 (stromal cell derived factor 2)
- SLC17A5 (solute carrier family 17 member 5)
- SLC38A12 (solute carrier family 38 member 12)
- SUZ12P1 (SUZ12 pseudogene 1)
- TCTN1 (tectonic family member 1)
- TFRC (transferrin receptor)
- THNSL1 (threonine synthase like 1)
- TIMM50 (translocase of inner mitochondrial membrane 50)
- TLE5 (TLE family member 5, transcriptional modulator)
- TMUB2 (transmembrane and ubiquitin like domain containing 2)
- TNKS2 (tankyrase 2)
- TRAF2 (TNF receptor associated factor 2)
- TRPC5 (transient receptor potential cation channel subfamily C member 5)
- TSPAN1 (tetraspanin 1)
- TUT1 (terminal uridylyl transferase 1, U6 snRNA-specific)
- UNC119 (unc-119 lipid binding chaperone)
- USP36 (ubiquitin specific peptidase 36)
- WDR76 (WD repeat domain 76)
- XK (X-linked Kx blood group antigen, Kell and VPS13A binding protein)
- ZDHHC14 (zDHHC palmitoyltransferase 14)
- ZMAT5 (zinc finger matrin-type 5)
- ZNF141 (zinc finger protein 141)
- ZNF442 (zinc finger protein 442)
- ZNF768 (zinc finger protein 768)

Gene set: hydroquinine-6263
